CPC006 OV7 6H-hki-272-10.0
Homo sapiens, Enrichr library LINCS L1000 Chem Pert

Set type: genes differentially expressed after treatment with a drug or compound
Resource: https://clue.io/

Up-regulated or higher (63):
ACTG1, ADH5, ADRA1A, ADSL, AKR1C3, ANK1, ANP32A, AP1M2, ARHGAP28, ASB4, ASRGL1, ATP11A, ATP6V0E1, BEX4, C2CD5, CA12, CALCRL, CAPN1, CCL25, CD7, CDH3, CDK2, CEP135, CEP97, CHRDL1,
CHRNA9, CLPX, COPS8, CRISP3, CRK, CYP2W1, DECR2, DTL, FGF14, FKBP1A, GNB5, GRID2, HEBP1, HHLA1, HLF, HLTF, IGHM, IL13RA1, MAIP1, MVB12B, NALF2, NOTCH1, NUP93, PTK2B, RASGRP2,
RBM15B, RGS9, RPL39L, RRP8, SASH3, SNCA, SSBP2, TFDP1, TIPARP, TRIM13, TRPM3, WDR83OS, ZNF329

Down-regulated or lower (47):
- AAK1 (AP2 associated kinase 1)
- ABCA5 (ATP binding cassette subfamily A member 5)
- ABCA6 (ATP binding cassette subfamily A member 6)
- ABCC6 (ATP binding cassette subfamily C member 6)
- ABCC8 (ATP binding cassette subfamily C member 8)
- ADAMTS8 (ADAM metallopeptidase with thrombospondin type 1 motif 8)
- AGRN (agrin)
- AICDA (activation induced cytidine deaminase)
- AQP1 (aquaporin 1 (Colton blood group))
- ARHGAP19 (Rho GTPase activating protein 19)
- ARHGAP22 (Rho GTPase activating protein 22)
- ASMT (acetylserotonin O-methyltransferase)
- ATXN7L1 (ataxin 7 like 1)
- BLK (BLK proto-oncogene, Src family tyrosine kinase)
- BMP7 (bone morphogenetic protein 7)
- BRWD1 (bromodomain and WD repeat domain containing 1)
- CD84 (CD84 molecule)
- CDC25B (cell division cycle 25B)
- CHD8 (chromodomain helicase DNA binding protein 8)
- CHML (CHM like Rab escort protein)
- CNOT4 (CCR4-NOT transcription complex subunit 4)
- CREM (cAMP responsive element modulator)
- DDX19A (DEAD-box helicase 19A)
- DNAH3 (dynein axonemal heavy chain 3)
- DNTTIP2 (deoxynucleotidyltransferase terminal interacting protein 2)
- EIF4B (eukaryotic translation initiation factor 4B)
- EPHA4 (EPH receptor A4)
- FDFT1 (farnesyl-diphosphate farnesyltransferase 1)
- GAPDH (glyceraldehyde-3-phosphate dehydrogenase)
- IFNA2 (interferon alpha 2)
- IKBKB (inhibitor of nuclear factor kappa B kinase subunit beta)
- LINC01565 (long independently transcribed non-coding RNA 1565)
- MTERF3 (mitochondrial transcription termination factor 3)
- NFIB (nuclear factor I B)
- NRG1 (neuregulin 1)
- PAH (phenylalanine hydroxylase)
- PPARD (peroxisome proliferator activated receptor delta)
- PPP2R5A (protein phosphatase 2 regulatory subunit B'alpha)
- RAC2 (Rac family small GTPase 2)
- RNMT (RNA guanine-7 methyltransferase)
- RUVBL1 (RuvB like AAA ATPase 1)
- SFRP1 (secreted frizzled related protein 1)
- STX1A (syntaxin 1A)
- SYNRG (synergin gamma)
- TGM1 (transglutaminase 1)
- TGM2 (transglutaminase 2)
- XBP1 (X-box binding protein 1)
